# Micropep Micropep155 P155 Thp1-Derived GSE142711 1

Organism: Mus musculus
Source: Enrichr library RNAseq Automatic GEO Signatures Mouse
Set type: genes differentially expressed between conditions of a GEO RNA-seq study

Up-regulated or higher (250):
Zfyve26, Gga3, Tdrd3, Zbtb49, Slc4a7, Gbp4, Gm6180, Pop1, Stox2, Mthfd2l, Slc35f6, Zbed6, Nsf, Hk2, Kdm1a, Vps50, Appbp2, Apoo, Mast2, Plod1, Lrrc59, Ly75, Prorp, Ahr, Hikeshi,
Uba1y, Dhx16, Pcf11, Clk4, Acmsd, Tef, Slc36a1, Med1, Myh9, Tbl1x, Mfap3, Zfp956, Nhlrc2, Lnx2, Rpl15-ps2, Foxn3, Pitpnc1, Zbtb33, Glb1l, Gm15899, Nopchap1, Lss, Dhx8, Cysltr1, Mlxip,
Dnajc14, Aldh3b3, Nol8, Kat2b-ps, Atg4b, Snx1, Rsl24d1, Smdt1, Arfgap1, Rab28, Ttll11, Tfcp2, Ccr2, Ywhaq-ps2, Lin54, Kif5c, Nob1, Dnaja1, Gm15576, Mterf1a, Znhit1, Gm20518, Galt, Rps12-ps19, Bdp1,
Wdr59, Dhodh, Rbm12, Gm8337, Fam234b, Ears2, Slc31a1, Ipp, Gm14584, Mfn2, Gm12338, Cmtm4, Cxcr4, Ss18l2, Usp53, Epb41l3, Syt11, Kmt5b, Fndc3b, Ercc4, Mtmr4, Gm29609, Pgap2, Zfp426, Rbm4b,
Egr4, Fxyd5, Ncor1, Zrsr2, Gm12045, Sema6b, Dennd3, Yipf4, Rabgap1, Dcaf17, Glcci1, Cwc22rt3, Phaf1, Mllt3, Rps6-ps2, Gm42715, Zfp692, Fbxo7, Gm20432, Hspa8, Macf1, Gfi1, Gm5550, Gm7855, Gm6365,
Ddx23, Gm12844, Nat10, Prkca, Ambra1, Acsl1, Supt6, Tbc1d19, Katnal1, Clcn3, Tnfrsf21, Tnrc6c, Gm11263, Bcat1, Fzd5, Krt8, Acad9, Pigv, Pax5, Tcp1-ps1, Usp33, Elp3, Adgrb3, Gm37348, Gm5317,
Zc3h7b, Rpl17-ps5, Gm4950, Gm6501, Vcpip1, Krt7, Anapc2, Yipf5, Ptpn21, Uba52, Skic3, Zc3h13, Slc41a2, Hif1an, Ankrd6, Chd5, Akap9, Gm14687, Lhx4, Ppfia4, Atp11a, Atrn, Tmpo, Prkdc, Lrp10,
Ccnj, Pcdhgb4, Gm28047, Sft2d2, Ppp1ccb, Inpp5d, Gm5846, AW146154, Smad2, Hnrnpll, Kat7, RP23-120M17.1, Itpr1, Gm37988, Gm17228, Agl, Lman2l, Frat2, Hdac8, Gm7901, Adck5, Cyp1b1, Mfn1, Sugp1, Golga2,
Slc35d1, Zbtb48, Hectd4, Fam91a1, Ciao1, Trappc6b, Herc1, Impdh2-ps, Gm13732, Klhdc4, Phf6, Lgals8, Ankrd61, Rpl17-ps9, Zdhhc2, Tdp1, Pdp1, Sh3pxd2b, Rab24, Fam50b, Kat8, Map2k6, Gm20517, Ttc17, Adcy4,
Gm44429, Zfp354c, Cntnap4, Mgat5, Gm7664, Mid2, Astn2, Rybp-ps, Homez, H2-T7, Zfp92, Vezt, Ppp2r1b, Gps2, Nceh1, Arhgef12, Rpl7-ps9, Mcm3ap, Cep162, Pdxdc1, Gm17748, Tcp11l1, Abcc1, Pakap, Hspd1-ps3

Down-regulated or lower (250):
1110059E24Rik, Abcd1, Ada, Adamtsl4, Agap3, Ahcyl2, Ak1, Aldh3a2, Amd2, Ankrd39, Anp32a, Apc-ps1, Apoo-ps, Armh4, Atp1a3, Atp5mc1, Atp6ap1, B4galt1, Bbs7, Bcar1, Bcar3, Bcl9l, Bicra, Borcs5, Brf1,
Btg1, Cacnb3, Cbfa2t2-ps1, Ccna1, Ccng1, Ccni, Cd247, Cdc40, Cdk5rap1, Cenpc1, Cenpv, Cep104, Cep170b, Cep95, Cfap20, Churc1, Cldn15, Cog2, Commd3, Cox6c, Cox6c2, Cyc1, Dbr1, Dcun1d1, Dram2,
Drc8, Dscc1, Dusp11, Efcab7, Ehbp1l1, Eif2a, Elp2, Emc2, Emp3, Erg28, Etv6, Fam110b, Fam184a, Fam89a, Fbxl18, Fchsd1, Fgfrl1, Flvcr1, Fn1, Gatad2b, Gbe1, Glul, Gm10224, Gm10241, Gm10521,
Gm11204, Gm11517, Gm12663, Gm12934, Gm13140, Gm13337, Gm13535, Gm14833, Gm15429, Gm15500, Gm15530, Gm16209, Gm16409, Gm17121, Gm17222, Gm20379, Gm20422, Gm20537, Gm21988, Gm2862, Gm28669, Gm2962, Gm37981, Gm43542, Gm45062,
Gm4617, Gm5305, Gm5526, Gm5576, Gm5805, Gm5829, Gm6108, Gm7331, Gm7332, Gm7363, Gm7516, Gm7928, Gm8292, Gm8624, Gm8644, Gm9242, Gm9625, Gpam, Gpn1, Grk2, Gstm2, Gtf2ird1, H1f0, H2-Q2, Hspa2,
Hycc2, Ift70a2, Igsf3, Kdelr1, Klhl21, Larp1b, Lgals12, Lrrc45, Ltbp4, Lypla1, Maf1, Mapkapk2, Mdga1, Mettl28, Mmadhc, Mpdu1, Msx2, Mx2, Naif1, Ndc80, Ndufa12, Nme6, Nnat, Cnp, Nsdhl,
Nsmce4a, Nutf2, Obscn, Orc5, Osbpl6, Oxld1, P2rx1, Pagr1a, Pcif1, Pde4a, Pea15a, Phactr4, Phf5a, Phtf2, Pigx, Pin1rt1, Pmpca, Pmpcb, Ppia, Ppih, Prmt6, Prmt8, Prpsap2, Psmg3, Ptges3-ps,
Ptprn2, Pus3, Pxmp2, Rasgrf1, Raver1, Reck, Renbp, Rere, Rffl, Rhob, Ring1, Rinl, Rnaset2b, Rnf169, Rnf2, Rnps1-ps, Rpgrip1, Rpl10a, Rpl15, Rpl17-ps4, Rpl24, Rpl27a, Rpl29-ps1, Rpl30, Rpl31-ps11,
Rpl36-ps2, Rplp1, Rps17, Rps18, Rras2, Selenoi, Senp1, Sgip1, Slc24a1, Slc2a5, Slc35f2, Slc3a2, Slc5a6, Smg6, Snapc1, Snrpd2, Spop, Spout1, Stag3, Stk35, Stradb, Sun2, Tango2, Tbpl1, Tdrd7,
Tead3, Tfeb, Tmco1, Tmem219, Tmub1, Tomm20, Tox2, Tpk1, Trappc13, Uap1l1, Upf2, Usp29, Vamp7, Vasp, Vcf1, Vps51, Ypel5, Ywhaz, Zbed6, Zfp433, Zfp820, Zfp935, Sp2, Zscan2, Zscan25

Study: GSE142711
